Gene list: CPC014 PC3 6H-hy-70061-10.0
Species: Homo sapiens
Database: Enrichr library LINCS L1000 Chem Pert
Set type: genes differentially expressed after treatment with a drug or compound
Resource: https://clue.io/

Up-regulated or higher (33):
- SMYD3 (SET and MYND domain containing 3)
- GMFB (glia maturation factor beta)
- CSF2RA (colony stimulating factor 2 receptor subunit alpha)
- ASRGL1 (asparaginase and isoaspartyl peptidase 1)
- RPL18 (ribosomal protein L18)
- APOE (apolipoprotein E)
- DBI (diazepam binding inhibitor, acyl-CoA binding protein)
- CDH3 (cadherin 3)
- ADH5 (alcohol dehydrogenase 5 (class III), chi polypeptide)
- NOX4 (NADPH oxidase 4)
- KIF15 (kinesin family member 15)
- C2CD5 (C2 calcium dependent domain containing 5)
- TADA3 (transcriptional adaptor 3)
- CALU (calumenin)
- DDX28 (DEAD-box helicase 28)
- NEU2 (neuraminidase 2)
- CEP76 (centrosomal protein 76)
- TCP11L1 (t-complex 11 like 1)
- MEAK7 (MTOR associated protein MEAK7)
- PKLR (pyruvate kinase L/R)
- DDR2 (discoidin domain receptor tyrosine kinase 2)
- ATP6V0A1 (ATPase H+ transporting V0 subunit a1)
- CCDC30 (coiled-coil domain containing 30)
- COPS7B (COP9 signalosome subunit 7B)
- COPS8 (COP9 signalosome subunit 8)
- PSMB5 (proteasome 20S subunit beta 5)
- HTR5A (5-hydroxytryptamine receptor 5A)
- TJAP1 (tight junction associated protein 1)
- JUN (Jun proto-oncogene, AP-1 transcription factor subunit)
- DECR2 (2,4-dienoyl-CoA reductase 2)
- IGF1R (insulin like growth factor 1 receptor)
- ABCD3 (ATP binding cassette subfamily D member 3)
- MLEC (malectin)

Down-regulated or lower (34):
ACSBG1, AFF1, AKR1C1, ALDH3B1, ARHGAP33, ARID4B, ATF4, ATRX, ATXN7L1, AURKA, BABAM2, BAD, BBS4, BCAT1, BLOC1S1, CDC14B, CDK16, CENPM, CEP135, CLDN7, CLN3, CTRB2, DMAC2, ETF1, FBLN2,
GAR1, GPR161, HBB, IFNA2, NRP1, NUDT21, OGDH, PCM1, RAB11FIP2
